Set: Striatum RNA M19 Module (Lightyellow) PMID26900923
Species: Homo sapiens
Database: Enrichr library HDSigDB Human 2021
Study: PMID:26900923
Set type: gene signatures collected for Huntington's disease research
Resource: https://www.hdinhd.org/

Genes (151):
AASDH ACVR2B ADAMTS10 AFG3L1P AGRN AP3B2 APC2 ARID1B ARNT ATG16L2 ATG2A ATP13A1 BAZ2A CABIN1 CACNA1A CACNA1D CACNA2D2 CAD CARMIL3 CCDC167 CCDC22 CDC42BPB CELSR3 CEP152 CEP250
CLPB CLSTN1 CLSTN3 CNOT10 COL27A1 CUL9 DCHS1 DCTN1 DDB1 DDX19A DDX19B DDX23 DENND4B DENND6B DHX30 DHX38 DNMT1 DOT1L EHMT1 FASN FBXL18 GCN1 GOLGA2 GON4L GSE1
HELQ HINFP HNRNPUL1 IFT122 IFT140 IFT172 INTS1 INTS3 IPO13 IQCC JAKMIP3 KATNIP KDM4A KRI1 L1CAM LAS1L LENG8 LSS MAPK8IP3 MAPKBP1 MARS1 MAU2 MBD1 MDC1 MED24
MEG3 MEGF8 MFN2 MICAL3 MLXIP MYO7A NAV2 NCAM1 NEURL4 NFRKB NISCH NOL6 NOS1AP NSMCE3 NUMA1 NUP188 OTUD3 PCNT PCNX2 PCNX3 PDCD11 PFAS PHC1 PLCG1 PLXNB2
PNPLA6 PPIP5K1 PPP6R2 PRAM1 PTPRD PTPRF PTPRS RAD54L2 RANBP10 RNF123 RNF31 RPAP1 RRP12 SCAF4 SCRIB SIDT2 SLC26A1 SMARCA4 SNHG11 SNRNP70 SPATA32 SRRM2 SSH3 STK11IP SZT2
TARBP1 TECPR1 TECPR2 TENM2 TMEM239 TNPO2 TRO TRPC2 TSC2 TUBGCP6 TYK2 UBE2O UNKL UPRT URB1 USP20 USP36 VARS2 VASN VPS39 WIPI2 YY1AP1 ZC3H4 ZER1 ZFYVE26
ZFYVE27
